Silenced gene: TNK1
Species: Homo sapiens
Database: CM4AI KOLF21J CRISPRi Gene Perturbation Atlas, Harmonizome

Up-regulated genes (267):
DNAJB13, KCNK4, SPOCK2, AIFM3, SLC26A3, NXPE1, CTXN1, PPDPFL, CYTH4, TMEM179, C1orf185, METAP1, EPGN, RHD, BDKRB1, CFHR3, SLC25A14, OLAH, GJC2, ATP13A5, RNF17, OR56B1, CRYBA1, ATP6V1B1, LY6H,
ARSF, BTN1A1, HEPACAM2, CLEC6A, OR2A25, LRRC61, UPK3B, STARD6, LY6L, BARX1, DPEP2, FMN2, PGM1, MCUR1, AMH, APOH, POTEC, SMIM41, OTOP2, OTOR, SOX18, TMEM45B, PMP2, TTLL9, RAB2B,
CX3CR1, LSM8, LEPROTL1, PATE4, TFEC, GALP, NYAP2, PPP1R3A, PLA2G4B, NNT, SPEM3, RAPGEF4, PLCH2, KLK15, CYP2C9, DGAT2L6, HRG, NYX, PAX9, SHMT1, SERPINB5, SMIM31, SPINT3, IL5RA, PGAP3,
UPK1A, ALDH3B2, PDF, SYT15B, BPIFC, LVRN, GCOM1, STAP1, DNASE2B, TRPC7, ABCD3, CALN1, LRRTM1, GNA15, CCDC87, LIF, PPP1R3E, TRIM17, ABCA8, RSPH6A, KHDC1L, FEZF2, KCNA1, NPFF, NHLRC1,
DAND5, FAM25A, NAT1, MRLN, REXO4, PGLYRP2, CLDN3, CYSLTR1, ZIC4, KCNA6, PCDHGB1, ZC2HC1B, PSMB7, MEIOSIN, SLC13A2, CXCL16, ADRB1, SCAF1, CIMAP1B, EXOC5, CFAP157, CD274, SERTM2, ZNFX1, TSPAN19,
XPR1, SPATS1, PRH2, CAPNS2, CIDEA, NXPE4, SLC6A13, GCLM, NLRP3, PLEKHD1, IL22RA1, BRMS1L, GPR150, OR5V1, PLIN1, POSTN, SRMS, CD34, CCL14, FCHO2, GALNT10, REELD1, PRELP, CYP7A1, DOK7,
ACOT2, APOD, AKR7A3, FCGR2A, ITGAX, SCEL, AMOTL2, ITGAL, EFCAB12, MYH8, LYRM2, TWIST1, S100A5, C6, SYS1, ANKRD33, RNPEP, IL17REL, RBMXL2, ZNF777, RGS13, CCNF, NAA11, ENTPD8, DEFB108B,
GUCY2F, ARHGAP9, GOLGA6C, ESPNL, B3GNT6, UBE2Z, COPZ2, CLDN16, FGF7, IRX1, TMEM272, TAGAP, ROPN1L, TPPP3, SEMA6A, EZHIP, ATF1, CATIP, CALML6, PRR29, ANKS3, ARHGDIB, C2CD4A, PSKH2, CTDNEP1,
SLC25A45, PTPN20, DYNLRB1, CTSS, MRPL21, TAS2R1, CCR8, ICAM5, PLG, DENND5B, FGF23, MAGEB17, IL1A, UTS2, TRADD, ULBP1, LAX1, PAK3, PAGE4, ZMYND10, RECK, OR7C1, IL19, C20orf204, PLCG1,
KCNN4, CKAP2L, SUN1, LRIT2, TIMD4, CDH22, MAB21L2, CHRM1, SLC60A2, FAM177B, SIX6, CELA2A, FLYWCH2, RSPO1, RAMACL, ZNF280A, C20orf202, ZNF253, FAM228A, GGT5, LCN12, SELENOF, PTGFR, RAP2B, FLI1,
NPC1L1, TZMP1, GYPB, IL21R, GREM1, EDDM3A, MS4A4A, SBK3, LOC124905976, P2RY6, SIGLEC11, C1QTNF1, TVP23C, PSMD7, IL36R, COL19A1, REN
